Organism: Homo sapiens
Source: Enrichr library RNAseq Automatic GEO Signatures Human
Set type: genes differentially expressed between conditions of a GEO RNA-seq study

Up-regulated or higher (250):
AADAC, ABLIM3, ACSL1, ACTB, ACTG1, ADAMTS17, ADAP1, AHRR, ALCAM, ALDH1A3, ANKRD29, ANO1, ANXA10, ANXA3, AP1M2, APLP2, AQP3, ARF6, ARHGDIB, ARL4C, ARPC5, ATP2C2, ATP5ME, ATP5MG, ATP8B1,
AXL, BABAM1, BCAR3, BCO2, BECN1, BMAL1, C1orf116, C4BPB, CAB39, CALB2, CAPNS1, CAV1, CAV2, CAVIN3, CCNT2, CDC42EP3, CDC7, CDH1, CDH3, CDS1, CEP78, CHORDC1, CNBP, COMMD4, CPS1,
CPSF2, CPT1A, CTPS1, CUL5, CYC1, DAB2IP, DBF4B, DBI, DCLRE1A, DDIAS, DDX23, DLAT, DYNLT3, EED, EFNB2, EMP1, ENDOD1, EPN3, ERAL1, F3, FADD, FGD6, FGFBP1, FHL2, FLNA,
FRAS1, FTH1, FUT8, FXYD3, FZD4, GAMT, GJB3, GLB1L2, GLYR1, GPRC5A, GPS1, GREB1L, GRHL2, GRPEL1, H3-3B, HCFC1R1, HIGD1A, HIKESHI, HS3ST1, HSPA4, HTT, IDH3B, IGFBP6, IL18, IL7R,
IQANK1, ITGA3, ITPK1, JRK, KCTD15, KRT8, KSR2, LAMA3, LAMP1, LANCL3, LARS2, LCP1, LLGL2, LNX2, LTO1, MAEA, MAGEA3, MAP3K6, MBNL3, MCM5, MCM6, MED24, MET, MGAT5, MICAL2,
MRFAP1, MRPL9, MSLN, MST1R, MT1E, MTMR2, MVP, MYBL1, MYEOV, MYO10, MYO18A, MYOF, NCAPD3, NECTIN1, NIT2, NR2F2, NRP1, NT5E, NUP155, PALLD, PAQR4, PCDH1, PCF11, PCNA, PCSK6,
PCSK7, PDLIM7, PFKFB2, PICALM, PIM1, PKP3, PLCXD2, PLK2, PNPT1, POLA2, PPP2R2C, PRKCI, PRR11, R3HDM1, RAB3GAP1, RAC2, RFWD3, RHOBTB3, RIMS2, RNF167, RNF26, RPS6KA4, RUNX1, RUNX2, S100A11,
S100A14, S100A16, S100A2, S100A4, S100A6, SCNN1A, SDHD, SECTM1, SERPINB5, SERPINH1, SFN, SH3GLB2, SIAE, SLBP, SLC12A2, SLC20A1, SLC25A11, SLC25A30, SLC44A2, SLC71A2, SMPD4, SMTN, SNX19, SOCS2, SORL1,
SPOPL, SPTSSB, ST14, STK39, STOML2, STRIP2, STX16, SUPT4H1, SYTL2, SYTL3, SYTL5, TARS3, TBC1D5, TBCD, TCF19, TFCP2L1, TGFA, THBS1, TIGAR, TIMM8B, TINAGL1, TLE1, TM2D3, TMEM125, TMEM126B,
TMTC4, TNC, TNS4, TOMM22, TOMM70, TPD52L2, TPI1, TPM4, TRIM28, TSPAN1, U2SURP, UBR7, UBXN4, UHRF1, UNC13D, UNG, VGF, VMA12, WDR1, WNT7A, WNT7B, ZBED2, ZNF721, ZNRD2, ZWINT

Down-regulated or lower (250):
ABCC4, ACAP2, ACSL5, ADGRE5, ALDH1L1, ALDOC, ANK3, AP2A1, AREG, ARF4, ARG2, ARHGAP18, ARL8B, ASAP1, ASB2, ASPH, ATP13A3, B4GALT5, BACH1, BCL6, BHLHE40, BMP4, C1orf21, CAMLG, CBLB,
CCDC50, CDC40, CDKN2B, CLDN3, CLIC4, CLMP, CNNM2, COL3A1, COL6A3, COL9A3, COPA, COPB1, CREB5, CTD-3088G3.8, CUL2, CXCL8, CYP24A1, CYP51A1, DAB2, DAGLB, DENND5A, DHRS2, DIP2C, DIRAS1, DLC1,
DLG1, DNAJB11, DNAJC3, DSC2, DUSP5, DUSP6, EDEM1, EEF2, EGR1, EIF2AK1, EIF3B, EIF4A2, ENAH, ENO1, EPHX1, EREG, ERGIC3, ERRFI1, ETV5, FAM3C, FARP1, FASN, FAT1, FBXO45, FECH,
FOSB, FOXK1, FSCN1, FYTTD1, GABARAPL1, GALNT3, GDF15, GFPT2, GGNBP2, GJA1, GLRX, GNAI1, GPR180, GPSM1, GRB10, GRINA, HAPSTR1, HBE1, HCLS1, HDAC5, HERPUD1, HMGCS1, ICAM1, IFRD1, IGF2BP2,
IGFBP7, IGSF3, IKBIP, IL20RA, IPO5, ITPRID2, JUN, KDELR2, KDM3A, KDM5A, KDM5B, KITLG, KLF6, KLHL24, KRTAP2-3, LAMB1, LAMC3, LGR4, LIMCH1, LMLN, LPP, LRCH3, LRP1B, LRRC75A, LSG1,
LSP1, LSR, MAGEA11, MAGEB1, MAGEE1, MAGEF1, MAN1A1, MAP1B, MARCKS, MARF1, MELTF, MGMT, MLLT6, MRC2, MT-CO1, MT-CO2, MT-CO3, MVK, MXI1, MYC, MYO1B, NADK2, NCBP2, NDRG1, NES,
NFKB2, NFKBIA, NLRP1, NMU, NSMF, NT5C2, NTSR1, OPA1, P4HA1, P4HB, PAK2, PAM, PBX1, PCYT1A, PDCD4, PDLIM5, PDP1, PHLDA1, PLA2G4A, PLAAT3, PLD3, PLPP3, PPARD, PPAT, PPP1R10,
PPP1R2, PROS1, PTPN9, PWWP3B, RAP2A, RFLNB, RHOB, RNF168, RNMT, ROBO1, RPL12, RPL13A, RPL3, RPL35A, RUBCN, SAT1, SEC23A, SEMA3C, SENP2, SENP5, SEPTIN3, SESTD1, SHROOM2, SLC1A3, SLC2A1,
SLC38A2, SLC6A6, SLC7A2, SMIM3, SMPD3, SNCG, SOX4, SPARC, SPATS2, SPRY4, SQSTM1, ST6GAL1, STK24, SWAP70, TBC1D4, TFRC, TGDS, TM4SF18, TM9SF2, TMEM263, TMEM44, TNFAIP3, TNK2, TNS3, TRA2B,
TRIB1, TRIB2, TRIB3, TRIM38, TRPV2, TSPAN13, TTYH3, UBAC2, UBB, UBXN7, UGGT2, ULK2, VAT1L, VIM, VPS8, WIPI2, WLS, WNT16, ZDHHC4, ZFP36L1, ZIC5, ZMYM3, ZNF12, ZNF316, ZNF704

Gene set: Quantitative Ppard Colon Ngs GSE89729 1
Study: GSE89729
